Organism: Homo sapiens
Source: Harmonizome dataset CM4AI KOLF21J CRISPRi Gene Perturbation Atlas
Set type: gene perturbation
Association: gene-gene perturbation associations by differential expression of gene A following perturbation of gene B
Measurement: gene expression by RNA-seq

Increased expression (195):
ELAVL4, GPR52, ZFYVE9, SERPINA12, IGFL3, ENTHD1, OR8A1, OR51A7, CX3CL1, NPM1, FAM167A, PARP3, KLF17, FPR2, XPNPEP2, GPR75, PLEKHG7, ENPP6, SOX1, HTR6, MUC6, PDIA2, NDST4, CA1, RFPL2,
ADAMTSL5, TDRD6, MS4A15, RGPD3, LONRF3, GNRHR, HCRTR2, MFAP5, DIRAS3, TM4SF1, PEAR1, CLEC19A, ADTRP, GJA10, PAX8, PAX3, XCL1, OXT, OR2A1, SPADH, HAO2, OTOF, ROPN1B, ASB11, KRT81,
PDC, APOBEC3H, ABCC12, RAB6D, G6PC1, CFAP97D1, PRR20G, DAAM2-AS1, CIMAP1B, CTXND1, MAJIN, CFAP107, CFAP206, DEFB131B, ADRB3, OR52E5, SPATA25, TFEC, NHLRC4, CYP3A4, MAG, TUBA3D, PCDHB11, ARL5C, SLC35D3,
PGC, MIP, C1QL2, CFC1, GATA1, GATA6, LRRN4CL, ACE2, SAMD10, RGS21, OR2L2, ATP13A5, CFP, CYP1A2, SERINC4, MEFV, MAB21L3, CCDC27, SCGB1D2, ALOXE3, TIPE2, VNN2, DQX1, PLA2G4D, TBPL2,
SLC25A52, NACA2, KRTAP5-11, ERICH4, OR56A4, CST1, EPGN, KCNV1, CASQ1, CNR2, C10orf105, TEX29, MB, GOLGA8K, GOLGA8R, EIF4E1B, EFCC1, SLC38A3, OCM, BSPH1, GLRB, ANKRD53, TPPP2, NPPA, PDCD1LG2,
AGAP2, KPNA7, ZMYND12, TCF21, TPRX1, ARGFX, SOST, R3HDML, ANGPTL3, TCF3, IRX4, LANCL3, ANXA1, IL37, CACNG3, GCSAML, CGA, WFDC10A, NLRP6, DIO1, OR1B1, PRSS54, ATP1A4, ETV2, KIF4B,
MAEL, GYS2, MAGEA9B, DDX4, NR4A3, UPK1A, NAA20, METTL26, RPLP1, FRY, TPRN, NEFM, TSLIG3B, HEATR6, ZNF671, NT5DC2, CNR1, FYB2, PLEKHB1, COMMD8, MAP7D3, ART1, LARS1, PPP1R1A, H2BC7,
LOC124902436, GABARAPL2, PHF14, PCMT1, RIMKLB, SHROOM4, DENR, MIEF1, CHRNA6, LOC124906010, RELL1, FRAT2, ARK2C, SMARCD2, DEUP1, SESN2, TECPR1, HDAC8, RBM15B, PISD

Decreased expression (98):
- CA10 (carbonic anhydrase 10 (inactive))
- HYAL1 (hyaluronidase 1)
- HCRTR1 (hypocretin receptor 1)
- ROM1 (retinal outer segment membrane protein 1)
- DYRK1B (dual specificity tyrosine phosphorylation regulated kinase 1B)
- IL12A (interleukin 12A)
- GBA3 (glucosylceramidase beta 3 (gene/pseudogene))
- CIMAP2 (ciliary microtubule associated protein 2)
- ADAMTS9 (ADAM metallopeptidase with thrombospondin type 1 motif 9)
- NIM1K (NIM1 serine/threonine protein kinase)
- CASR (calcium sensing receptor)
- DNAH6 (dynein axonemal heavy chain 6)
- BAAT (bile acid-CoA:amino acid N-acyltransferase)
- CYP27B1 (cytochrome P450 family 27 subfamily B member 1)
- HYKK (hydroxylysine kinase)
- IL18R1 (interleukin 18 receptor 1)
- RNASEL (ribonuclease L)
- LRG1 (leucine rich alpha-2-glycoprotein 1)
- PRSS21 (serine protease 21)
- TRIL (TLR4 interactor with leucine rich repeats)
- ASCL2 (achaete-scute family bHLH transcription factor 2)
- SIX1 (SIX homeobox 1)
- LCT (lactase)
- C19orf85 (chromosome 19 open reading frame 85)
- LEKR1 (leucine, glutamate and lysine rich 1)
- GGTA1 (glycoprotein alpha-galactosyltransferase 1 (inactive))
- ITGB7 (integrin subunit beta 7)
- IL1A (interleukin 1 alpha)
- SLC2A7 (solute carrier family 2 member 7)
- CATIP (ciliogenesis associated TTC17 interacting protein)
- LMNTD1 (lamin tail domain containing 1)
- ZNF546 (zinc finger protein 546)
- APOBEC4 (apolipoprotein B mRNA editing enzyme catalytic polypeptide like 4)
- SERPINB11 (serpin family B member 11)
- CD53 (CD53 molecule)
- FIBIN (fin bud initiation factor homolog)
- EMP1 (epithelial membrane protein 1)
- RFLNB (refilin B)
- KCTD19 (potassium channel tetramerization domain containing 19)
- HMX2 (H6 family homeobox 2)
- RNF175 (ring finger protein 175)
- ARMH4 (armadillo like helical domain containing 4)
- SNX8 (sorting nexin 8)
- SACK1G (scaffolding CK1 anchoring protein G)
- NAGK (N-acetylglucosamine kinase)
- MASP2 (MBL associated serine protease 2)
- TINCR (TINCR ubiquitin domain containing)
- ACP7 (acid phosphatase 7, tartrate resistant (putative))
- LRRC56 (leucine rich repeat containing 56)
- METTL25 (methyltransferase like 25)
- BRF1 (BRF1 general transcription factor IIIB subunit)
- XPOT (exportin for tRNA)
- ZNF182 (zinc finger protein 182)
- SVEP1 (sushi, von Willebrand factor type A, EGF and pentraxin domain containing 1)
- ANO10 (anoctamin 10)
- ORMDL1 (ORMDL sphingolipid biosynthesis regulator 1)
- NADSYN1 (NAD synthetase 1)
- FGFRL1 (fibroblast growth factor receptor like 1)
- TBKBP1 (TBK1 binding protein 1)
- URGCP (upregulator of cell proliferation)
- FARS2 (phenylalanyl-tRNA synthetase 2, mitochondrial)
- TMEM82 (transmembrane protein 82)
- RND3 (Rho family GTPase 3)
- HSH2D (hematopoietic SH2 domain containing)
- CCDC183 (coiled-coil domain containing 183)
- SLC13A5 (solute carrier family 13 member 5)
- C1orf53 (chromosome 1 open reading frame 53)
- STX19 (syntaxin 19)
- SMOC1 (SPARC related modular calcium binding 1)
- CSNK1G2 (casein kinase 1 gamma 2)
- KHDC1 (KH domain containing 1)
- ANKRD28 (ankyrin repeat domain 28)
- AAAS (aladin WD repeat nucleoporin)
- DYNC1H1 (dynein cytoplasmic 1 heavy chain 1)
- ELAVL2 (ELAV like RNA binding protein 2)
- RMI1 (RecQ mediated genome instability 1)
- PCYOX1 (prenylcysteine oxidase 1)
- MECR (mitochondrial trans-2-enoyl-CoA reductase)
- CCDC61 (coiled-coil domain containing 61)
- MAN2A1 (mannosidase alpha class 2A member 1)
- MCM3AP (minichromosome maintenance complex component 3 associated protein)
- SP3 (Sp3 transcription factor)
- IRF2BP1 (interferon regulatory factor 2 binding protein 1)
- BTG3 (BTG anti-proliferation factor 3)
- FOCAD (focadhesin)
- ZNF34 (zinc finger protein 34)
- ZNF248 (zinc finger protein 248)
- WRAP53 (WD repeat containing antisense to TP53)
- BICC1 (BicC family RNA binding protein 1)
- UBTD1 (ubiquitin domain containing 1)
- PIGS (phosphatidylinositol glycan anchor biosynthesis class S)
- FBXL7 (F-box and leucine rich repeat protein 7)
- ZNF713 (zinc finger protein 713)
- MYLK3 (myosin light chain kinase 3)
- RBM7 (RNA binding motif protein 7)
- RBL2 (RB transcriptional corepressor like 2)
- RBM28 (RNA binding motif protein 28)
- RALYL (RALY RNA binding protein like)

Gene list: ZIC1
Zic family member 1. This gene encodes a member of the ZIC family of C2H2-type zinc finger proteins. Members of this family are important during development. Aberrant expression of this gene is seen in medulloblastoma, a childhood brain tumor. This gene is closely linked to the gene encoding zinc finger protein of the cerebellum 4, a related family member on chromosome 3. This gene encodes a transcription factor that can bind and transactivate the apolipoprotein E gene. [provided by RefSeq, Jul 2008] (NCBI Entrez Gene Database, 7545)
